Set: CPC006 SKMEL28 6H-pf 750-80.0
Species: Homo sapiens
Database: Enrichr library LINCS L1000 Chem Pert
Set type: genes differentially expressed after treatment with a drug or compound
Resource: https://clue.io/

Up-regulated or higher (73):
- ACTA2 (actin alpha 2, smooth muscle)
- ADAMTS8 (ADAM metallopeptidase with thrombospondin type 1 motif 8)
- ANGEL2 (angel homolog 2)
- AP3S2 (adaptor related protein complex 3 subunit sigma 2)
- APBA1 (amyloid beta precursor protein binding family A member 1)
- ARIH1 (ariadne RBR E3 ubiquitin protein ligase 1)
- ARL6IP1 (ARL6 interacting reticulophagy regulator 1)
- ATP6V1B1 (ATPase H+ transporting V1 subunit B1)
- BCLAF1 (BCL2 associated transcription factor 1)
- BMP10 (bone morphogenetic protein 10)
- C11orf71 (chromosome 11 open reading frame 71)
- C1orf35 (chromosome 1 open reading frame 35)
- CALCRL (calcitonin receptor like receptor)
- CBLB (Cbl proto-oncogene B)
- CCL18 (C-C motif chemokine ligand 18)
- CCL25 (C-C motif chemokine ligand 25)
- CD44 (CD44 molecule (IN blood group))
- CDADC1 (cytidine and dCMP deaminase domain containing 1)
- CDC42BPA (CDC42 binding protein kinase alpha)
- COL8A1 (collagen type VIII alpha 1 chain)
- CORO1A (coronin 1A)
- CPN2 (carboxypeptidase N subunit 2)
- CREBBP (CREB binding lysine acetyltransferase)
- CTBP2 (C-terminal binding protein 2)
- CYP2A7 (cytochrome P450 family 2 subfamily A member 7)
- CYP3A43 (cytochrome P450 family 3 subfamily A member 43)
- CYP51A1 (cytochrome P450 family 51 subfamily A member 1)
- DHRS2 (dehydrogenase/reductase 2)
- DICER1 (dicer 1, ribonuclease III)
- DLEC1 (DLEC1 cilia and flagella associated protein)
- DMWD (DM1 locus, WD repeat containing)
- DPT (dermatopontin)
- DSCR4 (Down syndrome critical region 4)
- DTX2 (deltex E3 ubiquitin ligase 2)
- EDEM1 (ER degradation enhancing alpha-mannosidase like protein 1)
- EPOR (erythropoietin receptor)
- ERG (ETS transcription factor ERG)
- FBXL12 (F-box and leucine rich repeat protein 12)
- FKBP1A (FKBP prolyl isomerase 1A)
- GK2 (glycerol kinase 2)
- GM2A (ganglioside GM2 activator)
- GZMA (granzyme A)
- HLF (HLF transcription factor, PAR bZIP family member)
- HLTF (helicase like transcription factor)
- IGHM (immunoglobulin heavy constant mu)
- IL22RA1 (interleukin 22 receptor subunit alpha 1)
- INPP4A (inositol polyphosphate-4-phosphatase type I A)
- ITGA2B (integrin subunit alpha 2b)
- ITM2B (integral membrane protein 2B)
- KIF18B (kinesin family member 18B)
- KNL1 (kinetochore scaffold 1)
- KRT12 (keratin 12)
- KRT13 (keratin 13)
- KRT4 (keratin 4)
- LGALS4 (galectin 4)
- MAGI1 (membrane associated guanylate kinase, WW and PDZ domain containing 1)
- NOTCH1 (notch receptor 1)
- NQO2 (N-ribosyldihydronicotinamide:quinone dehydrogenase 2)
- NRSN2 (neurensin 2)
- NT5C (5', 3'-nucleotidase, cytosolic)
- NUP210 (nucleoporin 210)
- PAX8 (paired box 8)
- PTPRF (protein tyrosine phosphatase receptor type F)
- RRP1B (ribosomal RNA processing 1B)
- SLC14A2 (solute carrier family 14 member 2)
- TAF1D (TATA-box binding protein associated factor, RNA polymerase I subunit D)
- TRAF5 (TNF receptor associated factor 5)
- UBQLN2 (ubiquilin 2)
- UTP14A (UTP14A small subunit processome component)
- ZNF468 (zinc finger protein 468)
- ZNF821 (zinc finger protein 821)
- ZNF83 (zinc finger protein 83)
- ZNF862 (zinc finger protein 862)

Down-regulated or lower (53):
- PRAF2 (PRA1 domain family member 2)
- CRB1 (crumbs cell polarity complex component 1)
- ETF1 (eukaryotic translation termination factor 1)
- KAZALD1 (Kazal type serine peptidase inhibitor domain 1)
- PI3 (peptidase inhibitor 3)
- IREB2 (iron responsive element binding protein 2)
- PWP1 (PWP1 homolog, endonuclein)
- TXNRD1 (thioredoxin reductase 1)
- DKK3 (dickkopf Wnt signaling pathway inhibitor 3)
- HYOU1 (hypoxia up-regulated 1)
- CUL4B (cullin 4B)
- TEX41 (testis expressed 41)
- ADCYAP1 (adenylate cyclase activating polypeptide 1)
- DNTTIP2 (deoxynucleotidyltransferase terminal interacting protein 2)
- CDC6 (cell division cycle 6)
- CHD5 (chromodomain helicase DNA binding protein 5)
- PNOC (prepronociceptin)
- COPS8 (COP9 signalosome subunit 8)
- HESX1 (HESX homeobox 1)
- TBC1D1 (TBC1 domain family member 1)
- CNOT7 (CCR4-NOT transcription complex subunit 7)
- KHDRBS1 (KH RNA binding domain containing, signal transduction associated 1)
- CD24 (CD24 molecule)
- TANK (TRAF family member associated NFKB activator)
- BLOC1S1 (biogenesis of lysosomal organelles complex 1 subunit 1)
- KCNJ5 (potassium inwardly rectifying channel subfamily J member 5)
- CARTPT (CART prepropeptide)
- EIF4B (eukaryotic translation initiation factor 4B)
- MLF1 (myeloid leukemia factor 1)
- IFT122 (intraflagellar transport 122)
- NEUROD6 (neuronal differentiation 6)
- BCL11A (BCL11 transcription factor A)
- AAK1 (AP2 associated kinase 1)
- ALOX5AP (arachidonate 5-lipoxygenase activating protein)
- CFH (complement factor H)
- LYRM1 (LYR motif containing 1)
- CFAP68 (cilia and flagella associated protein 68)
- NOTCH2 (notch receptor 2)
- CCT8 (chaperonin containing TCP1 subunit 8)
- CCL17 (C-C motif chemokine ligand 17)
- CEP170 (centrosomal protein 170)
- ARHGAP25 (Rho GTPase activating protein 25)
- HHLA1 (HHLA1 neighbor of OC90)
- STX1A (syntaxin 1A)
- HEY1 (hes related family bHLH transcription factor with YRPW motif 1)
- WASHC3 (WASH complex subunit 3)
- PTGS2 (prostaglandin-endoperoxide synthase 2)
- EIF3M (eukaryotic translation initiation factor 3 subunit M)
- HTR5A (5-hydroxytryptamine receptor 5A)
- KCNA5 (potassium voltage-gated channel subfamily A member 5)
- PDGFRA (platelet derived growth factor receptor alpha)
- ITPR2 (inositol 1,4,5-trisphosphate receptor type 2)
- DPM2 (dolichyl-phosphate mannosyltransferase subunit 2, regulatory)
